Set: CPC005 HT29 24H-vegf receptor 3 kinase inhibitor, maz51-10.0
Species: Homo sapiens
Database: Enrichr library LINCS L1000 Chem Pert
Set type: genes differentially expressed after treatment with a drug or compound
Resource: https://clue.io/

Up-regulated or higher (62):
- ARHGAP25 (Rho GTPase activating protein 25)
- IPO9 (importin 9)
- BIN3 (bridging integrator 3)
- PODNL1 (podocan like 1)
- BCLAF1 (BCL2 associated transcription factor 1)
- DLGAP4 (DLG associated protein 4)
- OXCT1 (3-oxoacid CoA-transferase 1)
- PLA2G15 (phospholipase A2 group XV)
- DTNB (dystrobrevin beta)
- ACOT7 (acyl-CoA thioesterase 7)
- KDSR (3-ketodihydrosphingosine reductase)
- GNL3LP1 (G protein nucleolar 3 like pseudogene 1)
- ZNF287 (zinc finger protein 287)
- BCKDHB (branched chain keto acid dehydrogenase E1 subunit beta)
- GATA3 (GATA binding protein 3)
- AKT3 (AKT serine/threonine kinase 3)
- ACAA2 (acetyl-CoA acyltransferase 2)
- ARHGEF2 (Rho/Rac guanine nucleotide exchange factor 2)
- ARFRP1 (ARF related protein 1)
- COL10A1 (collagen type X alpha 1 chain)
- CPS1-IT1 (CPS1 intronic transcript 1)
- NHLRC2 (NHL repeat containing 2)
- CYP2A7 (cytochrome P450 family 2 subfamily A member 7)
- NPEPL1 (aminopeptidase like 1)
- IMPG1 (interphotoreceptor matrix proteoglycan 1)
- HADHA (hydroxyacyl-CoA dehydrogenase trifunctional multienzyme complex subunit alpha)
- RPA1 (replication protein A1)
- CAMSAP2 (calmodulin regulated spectrin associated protein family member 2)
- CLEC4M (C-type lectin domain family 4 member M)
- AMZ2 (archaelysin family metallopeptidase 2)
- SMYD3 (SET and MYND domain containing 3)
- B3GALT2 (beta-1,3-galactosyltransferase 2)
- TSPAN6 (tetraspanin 6)
- COPZ1 (coat protein complex I subunit zeta 1)
- PPIG (peptidylprolyl isomerase G)
- DRD1 (dopamine receptor D1)
- PCM1 (pericentriolar material 1)
- ZBTB35 (zinc finger and BTB domain containing 35)
- GCAT (glycine C-acetyltransferase)
- COL4A3 (collagen type IV alpha 3 chain)
- SGF29 (SAGA complex associated factor 29)
- RNPS1 (RNA binding protein with serine rich domain 1)
- BGN (biglycan)
- CHST3 (carbohydrate sulfotransferase 3)
- SOX11 (SRY-box transcription factor 11)
- AMDHD2 (amidohydrolase domain containing 2)
- CYP2R1 (cytochrome P450 family 2 subfamily R member 1)
- TFDP1 (transcription factor Dp-1)
- ABCC6 (ATP binding cassette subfamily C member 6)
- PPP1R14B (protein phosphatase 1 regulatory inhibitor subunit 14B)
- ATP9A (ATPase phospholipid transporting 9A)
- PNOC (prepronociceptin)
- CDHR1 (cadherin related family member 1)
- CEP57 (centrosomal protein 57)
- CCHCR1 (coiled-coil alpha-helical rod protein 1)
- HAB1
- GPAA1 (glycosylphosphatidylinositol anchor attachment 1)
- MROH9 (maestro heat like repeat family member 9)
- EDEM3 (ER degradation enhancing alpha-mannosidase like protein 3)
- ABCA5 (ATP binding cassette subfamily A member 5)
- CDK19 (cyclin dependent kinase 19)
- PTMA (prothymosin alpha)

Down-regulated or lower (40):
- AASS (aminoadipate-semialdehyde synthase)
- ACTL6B (actin like 6B)
- ATF4 (activating transcription factor 4)
- BCAR3 (BCAR3 adaptor protein, NSP family member)
- BPHL (biphenyl hydrolase like)
- CA4 (carbonic anhydrase 4)
- CCDC30 (coiled-coil domain containing 30)
- CLTC (clathrin heavy chain)
- CPOX (coproporphyrinogen oxidase)
- DUSP3 (dual specificity phosphatase 3)
- EGFR (epidermal growth factor receptor)
- FLJ42627 (uncharacterized LOC645644)
- GPR137 (G protein-coupled receptor 137)
- GUCY1A2 (guanylate cyclase 1 soluble subunit alpha 2)
- HDAC6 (histone deacetylase 6)
- HHLA1 (HHLA1 neighbor of OC90)
- IFT81 (intraflagellar transport 81)
- IMPDH1 (inosine monophosphate dehydrogenase 1)
- INF2 (inverted formin 2)
- ING1 (inhibitor of growth family member 1)
- LARP1 (La ribonucleoprotein 1, translational regulator)
- LSR (lipolysis stimulated lipoprotein receptor)
- MCTP1 (multiple C2 and transmembrane domain containing 1)
- MYL9 (myosin light chain 9)
- NPHP4 (nephrocystin 4)
- NUS1P3 (NUS1 pseudogene 3)
- PPFIBP2 (PPFIB scaffold protein 2)
- PPIA (peptidylprolyl isomerase A)
- PPIB (peptidylprolyl isomerase B)
- PPIC (peptidylprolyl isomerase C)
- RAB3GAP2 (RAB3 GTPase activating non-catalytic protein subunit 2)
- RECK (reversion inducing cysteine rich protein with kazal motifs)
- SKIC2 (SKI2 subunit of superkiller complex)
- TM9SF3 (transmembrane 9 superfamily member 3)
- TP53BP1 (tumor protein p53 binding protein 1)
- VPS26C (VPS26 endosomal protein sorting factor C)
- WASF3 (WASP family member 3)
- ZNF83 (zinc finger protein 83)
- ZWILCH (zwilch kinetochore protein)
- ZWINT (ZW10 interacting kinetochore protein)
